Genes Up-Regulated In The Astrocytes Of zQ175 KI Mice Vs WT At 2 Month Old GSE124846
Mus musculus, Enrichr library HDSigDB Mouse 2021

Study: GSE124846
Set type: gene signatures collected for Huntington's disease research
Resource: https://www.hdinhd.org/

Genes (51):
- Tmem119 (transmembrane protein 119)
- Sptbn1 (spectrin beta, non-erythrocytic 1)
- Taf1d (TATA-box binding protein associated factor, RNA polymerase I, D)
- Fmn2 (formin 2)
- Atrx (ATRX, chromatin remodeler)
- Snhg11 (small nucleolar RNA host gene 11)
- Cdk12 (cyclin dependent kinase 12)
- Cd84 (CD84 antigen)
- Cd53 (CD53 antigen)
- Ankrd11 (ankyrin repeat domain 11)
- Specc1 (sperm antigen with calponin homology and coiled-coil domains 1)
- Rmrp (RNA component of mitochondrial RNAase P)
- Tgfbr3l (transforming growth factor, beta receptor III-like)
- Trio (triple functional domain (PTPRF interacting))
- Dst (dystonin)
- Ptprc (protein tyrosine phosphatase receptor type C)
- Myh9 (myosin, heavy polypeptide 9, non-muscle)
- Alkbh1 (alkB homolog 1, histone H2A dioxygenase)
- Ttc14 (tetratricopeptide repeat domain 14)
- Flnb (filamin, beta)
- Mprip (myosin phosphatase Rho interacting protein)
- Pik3cg (phosphatidylinositol-4,5-bisphosphate 3-kinase catalytic subunit gamma)
- Ppp1r9a (protein phosphatase 1, regulatory subunit 9A)
- Dcn (decorin)
- Clk4 (CDC like kinase 4)
- Clk1 (CDC-like kinase 1)
- Kcnq1ot1 (KCNQ1 overlapping transcript 1)
- Sptbn2 (spectrin beta, non-erythrocytic 2)
- Csf3r (colony stimulating factor 3 receptor)
- Rasal3 (RAS protein activator like 3)
- Ezh2 (enhancer of zeste 2 polycomb repressive complex 2 subunit)
- Macf1 (microtubule-actin crosslinking factor 1)
- Csf1r (colony stimulating factor 1 receptor)
- Atad2b (ATPase family, AAA domain containing 2B)
- Cspp1 (centrosome and spindle pole associated protein 1)
- Themis2 (thymocyte selection associated family member 2)
- Dbn1 (drebrin 1)
- Prpf39 (pre-mRNA processing factor 39)
- Adora3 (adenosine A3 receptor)
- Cd46 (CD46 antigen, complement regulatory protein)
- Abhd1 (abhydrolase domain containing 1)
- Kmt2a (lysine (K)-specific methyltransferase 2A)
- Snrnp48 (small nuclear ribonucleoprotein 48 (U11/U12))
- Nktr (natural killer tumor recognition sequence)
- Drc1 (dynein regulatory complex subunit 1)
- Abi3 (ABI family member 3)
- Ankrd10 (ankyrin repeat domain 10)
- Zc3h13 (zinc finger CCCH type containing 13)
- Lat2 (linker for activation of T cells family, member 2)
- Cx3cr1 (C-X3-C motif chemokine receptor 1)
- Nckap1l (NCK associated protein 1 like)
